# Genes Up-Regulated In Expression In Cic Mutant Spinocerebellar Ataxia 1 Mice GSE32051

Organism: Homo sapiens
Source: Enrichr library HDSigDB Human 2021
Set type: gene signatures collected for Huntington's disease research
Resource: https://www.hdinhd.org/

Genes (9):
- CA9 (carbonic anhydrase 9)
- GPR3 (G protein-coupled receptor 3)
- PER3 (period circadian regulator 3)
- DUSP4 (dual specificity phosphatase 4)
- NR1D1 (nuclear receptor subfamily 1 group D member 1)
- GPX3 (glutathione peroxidase 3)
- SPRY4 (sprouty RTK signaling antagonist 4)
- HSD11B1 (hydroxysteroid 11-beta dehydrogenase 1)
- PER2 (period circadian regulator 2)

Study: GSE32051
